Organism: Homo sapiens
Source: Harmonizome dataset CMAP Signatures of Differentially Expressed Genes for Small Molecules
Set type: small molecule perturbation
Association: gene-small molecule associations by differential expression of gene following small molecule perturbation
Measurement: gene expression by microarray

Increased expression (98):
- CYP1A1 (cytochrome P450 family 1 subfamily A member 1)
- RCAN1 (regulator of calcineurin 1)
- USF2 (upstream transcription factor 2, c-fos interacting)
- RECK (reversion inducing cysteine rich protein with kazal motifs)
- CACNA1H (calcium voltage-gated channel subunit alpha1 H)
- SPRY2 (sprouty RTK signaling antagonist 2)
- MEAK7 (MTOR associated protein MEAK7)
- VPS9D1 (VPS9 domain containing 1)
- CASP2 (caspase 2)
- ST20 (suppressor of tumorigenicity 20)
- CTBP2 (C-terminal binding protein 2)
- SH3BP2 (SH3 domain binding protein 2)
- IFT38 (intraflagellar transport 38)
- PPP5C (protein phosphatase 5 catalytic subunit)
- EIF1 (eukaryotic translation initiation factor 1)
- USP2 (ubiquitin specific peptidase 2)
- PRODH (proline dehydrogenase 1)
- ATF3 (activating transcription factor 3)
- ARHGEF4 (Rho guanine nucleotide exchange factor 4)
- PDE4DIP (phosphodiesterase 4D interacting protein)
- LOXL3 (lysyl oxidase like 3)
- IRS2 (insulin receptor substrate 2)
- INHBE (inhibin subunit beta E)
- TFDP2 (transcription factor Dp-2)
- FGFR1 (fibroblast growth factor receptor 1)
- ALS2CL (ALS2 C-terminal like)
- RPL23AP32 (ribosomal protein L23a pseudogene 32)
- PPIL2 (peptidylprolyl isomerase like 2)
- CDC25A (cell division cycle 25A)
- IGL (immunoglobulin lambda locus)
- DDIT4 (DNA damage inducible transcript 4)
- TP53I11 (tumor protein p53 inducible protein 11)
- PIN4 (peptidylprolyl cis/trans isomerase, NIMA-interacting 4)
- MYOF (myoferlin)
- SLA (Src like adaptor)
- CCT6B (chaperonin containing TCP1 subunit 6B)
- SFI1 (SFI1 centrin binding protein)
- S100A8 (S100 calcium binding protein A8)
- IKZF1 (IKAROS family zinc finger 1)
- PLIN2 (perilipin 2)
- SSPN (sarcospan)
- SLC6A8 (solute carrier family 6 member 8)
- TTC9 (tetratricopeptide repeat domain 9)
- CLSTN3 (calsyntenin 3)
- SLC7A11 (solute carrier family 7 member 11)
- ECPAS (Ecm29 proteasome adaptor and scaffold)
- TBC1D30 (TBC1 domain family member 30)
- MAGEB2 (MAGE family member B2)
- MVD (mevalonate diphosphate decarboxylase)
- GRIA3 (glutamate ionotropic receptor AMPA type subunit 3)
- CHRNA6 (cholinergic receptor nicotinic alpha 6 subunit)
- CTSE (cathepsin E)
- CLASP2 (cytoplasmic linker associated protein 2)
- EYA3 (EYA transcriptional coactivator and phosphatase 3)
- DSC3 (desmocollin 3)
- SPTLC2 (serine palmitoyltransferase long chain base subunit 2)
- F2R (coagulation factor II thrombin receptor)
- CYP2R1 (cytochrome P450 family 2 subfamily R member 1)
- TMPRSS2 (transmembrane serine protease 2)
- PTPN2 (protein tyrosine phosphatase non-receptor type 2)
- S100A9 (S100 calcium binding protein A9)
- ST8SIA3 (ST8 alpha-N-acetyl-neuraminide alpha-2,8-sialyltransferase 3)
- ADAP1 (ArfGAP with dual PH domains 1)
- ITGB5 (integrin subunit beta 5)
- CCL22 (C-C motif chemokine ligand 22)
- WWP2 (WW domain containing E3 ubiquitin protein ligase 2)
- NF1 (neurofibromin 1)
- FGF6 (fibroblast growth factor 6)
- NECTIN1 (nectin cell adhesion molecule 1)
- GPR37L1 (G protein-coupled receptor 37 like 1)
- OASL (2'-5'-oligoadenylate synthetase like)
- SIX2 (SIX homeobox 2)
- TYRP1 (tyrosinase related protein 1)
- STEAP4 (STEAP4 metalloreductase)
- DVL2 (dishevelled segment polarity protein 2)
- TLE1 (TLE family member 1, transcriptional corepressor)
- RGS2 (regulator of G protein signaling 2)
- HFE (homeostatic iron regulator)
- JADE2 (jade family PHD finger 2)
- NDRG2 (NDRG family member 2)
- CCDC9 (coiled-coil domain containing 9)
- TMOD1 (tropomodulin 1)
- KLHL28 (kelch like family member 28)
- SOX15 (SRY-box transcription factor 15)
- MXD4 (MAX dimerization protein 4)
- GSPT1 (G1 to S phase transition 1)
- PIK3IP1 (phosphoinositide-3-kinase interacting protein 1)
- CDK20 (cyclin dependent kinase 20)
- SIRT5 (sirtuin 5)
- NDRG3 (NDRG family member 3)
- MLLT10 (MLLT10 histone lysine methyltransferase DOT1L cofactor)
- LRRC20 (leucine rich repeat containing 20)
- FH (fumarate hydratase)
- NKX3-2 (NK3 homeobox 2)
- CARD10 (caspase recruitment domain family member 10)
- RNASE2 (ribonuclease A family member 2)
- NPY4R (neuropeptide Y receptor Y4)
- UTP25 (UTP25 small subunit processome component)

Decreased expression (99):
ABCC4 ACTR8 ALG12 ALPK1 ANO10 ANXA2P3 ARHGEF1 ATAD5 BACE1 C14orf93 CAPN15 CBX7 CBX8 CCNO CEMIP2 CFD CLDN15 CORO1A CRBN CYP2J2 DCAF13 DNAL4 DNM1 EAF2 EHHADH
ELOVL4 ENO2 ENTPD5 ENTPD7 ERCC4 ESRP2 ETAA1 FANCC FANCE FBXL6 FBXO31 FLJ11710 FLT4 FYCO1 GDAP1 GFPT2 GIT2 GNL1 GSTCD GTF3C5 H2BC4 IL17RA JUNB KMT5A LRFN4
LYPD1 MANBA MAP3K2 MATCAP2 MATK MC1R MFSD12 MOSPD3 MTERF4 NCS1 NEK11 NRSN2 NT5DC3 ONECUT2 P2RY6 PCDHB8 PDZRN3 PLCXD1 PTPN9 RAB33B RAB3A RBM41 RECQL4 RNASEL RPGR
RPL13P5 RUFY2 SCMH1 SEMA4A SLC12A9 SLC46A3 SMARCAL1 SP1 STAG3L4 SUPT3H TGFB3 TMEM121 TRABD TRIM25 TSSC4 TUBG2 TUT1 VEGFB VEGFC WWC2 ZFYVE16 ZKSCAN3 ZNF254 ZNF675

Set: naftopidil-7331
